Organism: Homo sapiens
Source: Harmonizome dataset Carcinogenome Chemical Perturbation Carcinogenicity Signatures
Set type: small molecule perturbation
Association: gene-small molecule perturbation associations by differential expression of gene following small molecule perturbation
Measurement: gene expression by L1000 assay

Increased expression (606):
MTHFD2 AARS1 NLRP4 GFPT1 IL1B GLRX PYCR1 SLC1A4 PCK2 NUCB2 CCNA1 XPOT ATF4 CTSL GARS1 SLC7A11 TRIB3 SLC35B1 LOC128125814 PSAT1 DDX10 ASNS PTGS2 G0S2 CARS1
VSIG2 WFS1 CEBPG DNAJB9 STXBP1 ALAS1 FYN CDK7 SARS1 GRB10 SYNGAP1 PHGDH ARHGEF2 CHAC1 HBA1 DNAJB2 MARS1 SERPINE1 TES SLC3A2 FHL2 EDEM1 NCK2 HYOU1 P4HA2
RAP1GAP ACTMAP SLC35A3 TAOK3 IFRD1 RBP4 GMPPA UPP1 HDLBP POLD4 TXNRD1 HERPUD1 PLAUR INTS3 PMAIP1 TMEM39A PYGB YARS1 METTL25B CASK SHMT2 HSPA5 IL1A WARS1 HBEGF
CALU EIF4EBP1 SPAG4 HMOX1 ZFAND1 EPRS1 ACTC1 STX1A GFOD1 LARP6 HMGCL LETMD1 INPP1 CDK5RAP3 RTCA OARD1 NPIPB5 STC2 AXIN1 MANF HSPA13 MACF1 AGR2 PPARG GTPBP2
IARS1 CTNNA2 CHMP4B COPB1 ITGA5 GSTZ1 PRRG1 CCL3L3 VLDLR GOLGA3 WIPI1 FKBP14 TTC17 NBAS TMED10 CXCL3 TMEM258 TBPL1 SLC2A10 USO1 TRIB1 IBTK NFE2L1 UFM1 MICAL1
BCL2A1 CDPF1 LGMN PGM3 MBD5 PDGFA PRAF2 FOSL1 CLIP1 ARCN1 SERP1 NFIL3 MID1IP1 ENTREP1 TARS1 POLR3D CHI3L2 FBN2 CTBS INHBA NARS1 GATA3 CSGALNACT2 LYPLA1-TCEA1 NUP133
UFL1 CRAT DNAJC10 GOLGA8N SPAG7 TPM1 KCMF1 PIGV TERF2IP PLK3 ANO10 ANKRD11 SEC24D CHIC2 ACADVL MLPH NPC1 HAX1 CAMTA2 CDC25B ARFGAP3 PGR KCTD5 SLC39A14 EFHD1
SLC67A1 SLC75A1 GORASP2 EMX2 COLGALT2 SIL1 MANBA RCN1 NDEL1 KLHDC2 COPZ2 PARP6 UAP1 GCC1 FLNB OLAH SLC6A14 NGLY1 RABGGTB MTIF2 OMG SLC1A5 INPP4B GABRB1 CXCL5
LNX1 EIF4A2 GRM3 KRT6B USP3 S100A12 ATXN3 ASAP2 P2RX4 ARHGEF10 SH3GL3 RBCK1 RELB SUCO SEC63 GADD45A MAFG CYB5R2 MTFR1 TFF1 WIF1 KIZ RPS6KA2 PFDN2 HSP90B1
OFD1 AP1G1 AKTIP CREB5 GID4 STX8 KDM7A ANKRA2 ZCWPW1 CPT1B ANO1 AGTPBP1 CCDC90B DLGAP4 CRELD1 CCPG1 MAP1B F7 MAN2A1 FZD10 FKBP11 RAB11FIP2 TNIP2 PJA2 RMC1
ETNPPL CSP2 NUPR1 LOC102724560 ELF5 IRS1 EIF2S2 ETHE1 TBC1D1 SYT1 ANKZF1 SEC23B EIF2AK3 COG5 LHPP CREB3L2 ZBTB10 RIPK2 COX7A1 IL1RAPL1 COL5A3 ZNF365 HDAC4 VPS11 LYRM1
NAT9 ANKRD37 TXNDC5 NOP53 EIF1 ECH1 SEC61G AKAP17A GCC2 TUFT1 FGF9 ZPR1 GRIA3 ST6GALNAC2 RASL11B TMED5 ERLIN2 DVL1 DOCK6 RBKS TRAF3IP2 PSD3 PDZRN3 APLNR MYDGF
CEP290 IGF2BP2 DCUN1D4 CD63 UGGT1 NDRG1 CD55 NAMPT MAP4K4 ATP9A VPS4A SLC33A1 LIN7A ODR4 LPGAT1 ITCH LRRFIP1 HBB LOC122539214 TNFRSF6B AQP9 MYH9 PLIN2 GRAMD2B SLC44A1
ZNF518A ZNF385D TFF3 SPG11 ITGAV STUM PGAP6 NSUN5 ARMCX3 P4HB JMJD1C TMEM40 TNFAIP6 PLCD1 TRIP12 HEMK1 SERPINB2 NT5E STBD1 ACVR1 NMRK1 PPIB RNF170 SIAH2 MOSPD2
P3H1 BTAF1 ULBP2 MATN3 SERPINB8 LCMT1 STX5 SNX6 ZNF862 MYO6 MMP24-AS1-EDEM2 MYH7B TSPAN7 IST1 MPST IL36RN STK38L MAP1LC3B RPN1 OSGIN2 GYPC SYNE3 SSR3 VEGFA KCTD13
RGPD8 RHBG H1-0 PIGP MZT2B CCT6B PLEK MAN2C1 ATP2B1 SH3YL1 CDKL3 SEC16A CXCL2 SLC4A7 TREM1 AMZ2 LONP2 CLDN4 RANBP9 PRKRA EGR3 HECTD4 ENOX1 RIOK3 THBS3
UGGT2 CCL4 SCFD1 GABARAPL1 RPS25 TVP23B SLC43A1 NPIPB4 PRSS3 ACAA1 ALDH1L1 SLCO1C1 EFEMP2 MAFF KRT16 AGPAT4 DIXDC1 SLC4A1 SLC7A1 STYXL1 ST3GAL6 GAB2 GATAD1 DNAH7 PPP1R15A
RMDN1 SQSTM1 LOC127933115 IGFBP1 NT5M FHIP2B PAQR6 MAGEL2 TTC28 ST3GAL1 PHYH RNF41 SEL1L TNNC1 STC1 MAP4 SLC31A1 ABHD4 TECPR2 ST8SIA1 CD53 HSD11B1 RWDD2A SERPINA3 ROPN1B
GRIN2C MZT2A R3HDM2 CALCOCO2 PLOD1 POT1 ABCG1 CYP27B1 PDIA4 OXTR MYO5A PROM1 MYBPC1 SULF1 P4HA1 MSRA TAFAZZIN CAMK2N1 NPAS2 NDUFA10 FUT4 CSNK1E ACAP2 EIF4G3 MPPED2
DPH5 LRRC2 TSGA10 PXDC1 TPD52L1 EIF3H CIRSR TP53BP2 ZNF23 PADI2 VIPAS39 UFC1 ESRP1 CD44 DAAM1 CDX1 BET1L MSH5 SH3GLB1 CEP57 SCRG1 ITGA4 LOC114841035 PTPRM LONP1
IL36G GCNT1 SSR4 SNAI1 CFHR5 TALDO1 RNF103 COL6A3 NTRK2 IER3 PRSS2 CAPRIN2 ITGA6 IFT88 BMP6 CLDND1 LAMB3 ZDHHC14 POLI RCN3 UBR4 KDM6B MOBP PALLD CDCP1
ZNF516 BRD7 CSRNP2 GRB14 RUSC2 MON1B BABAM2 SOX10 TGIF1 PAPPA2 DUSP5 PPP2R5C DLX5 TNFRSF21 RAB3GAP1 WDR19 INHBE FAM114A1 RGS10 AKAP9 ARHGAP32 FICD TBL1X EREG SPTAN1
ATXN1 IFI6 MRPS33 MFGE8 SYT17 FBXW7 CYP46A1 LOC124904395 ERCC1 CNN1 TTLL1 PTPRE SMTN GRIA2 DYNC1H1 SUPT3H GOLGA4 PABPC3 BAMBI KIF21B SEMA3B MACROD1 MYO18A UBXN4 TNFRSF11B
SRP54 SH3BGRL3 CST1 S100P ERBIN STX4 NOD2 FERMT2 MKNK2 PDLIM5 TEX14 OS9 SMPX TSKU MMAB HOMER1 CTAGE8 AZU1 MYH3 COL5A2 BCL10 MKRN1 MICAL2 SLC35D2 AKR1B10
IRF6 MNDA ZNF426 BSN AHCYL1 LRP10

Decreased expression (632):
MSMO1, TMEM50A, HMGCS1, MCM3, POLE2, HOXA5, S100A4, ELOVL6, KIF20A, INSIG1, NSDHL, SH3D19, CDC45, NUSAP1, ADI1, PCNA, DHCR24, DCK, TUBB6, MSH2, MCM5, DNMT1, HMGCR, PARP1, UQCR10,
GTPBP8, FEN1, MCM6, FDFT1, BID, AURKB, GINS2, PAFAH1B3, SHMT1, CENPM, SOAT2, OIP5, BIRC5, TK1, NUP85, STMN1, ERCC6L, SRSF2, ASF1B, SPC25, GMNN, CCND3, PRCP, SLC2A6, DHX29,
GINS3, PUF60, CRYZ, FKBP5, CD320, MCMBP, UBR7, RFC2, MVD, PGRMC1, WDR76, CCNF, IDI1, HMCES, MAT2A, MYBL2, SQLE, HEXIM1, FASTKD3, ALDOC, KIF11, BRCA1, MCM7, SRSF3, CDK4,
USP5, CDC25C, LCMT2, SMARCD2, HOXA4, MRPL12, HAT1, CDCA3, NAP1L4, COX16, CPNE3, RUSC1, RPA3, DHCR7, RFC5, CHAF1A, EXO1, SLC25A46, HELLS, SCD, CHAF1B, MCM10, RRM1, RAD51AP1, GET3,
MOCS3, PRPF31, SNRNP40, JPT2, OAT, DHFR, CYP51A1, MCM4, NDUFS3, MRPS7, POLR2L, NYNRIN, TTC27, PSMB3, SREBF1, SREBF2, TMPO, TMEM14A, CBR1, ATAD2, DHX9, GPD1L, C1QBP, SESN1, CDC6,
HSD17B10, LMBR1, PSME3, NUP160, DFFB, XRCC6, NIPSNAP1, ABT1, MDH1, TRIP13, NT5DC2, CYCS, QTRT2, TXNDC9, DCTPP1, FLOT2, PCLAF, CDC7, SLC37A4, HARS1, EBNA1BP2, BPIFA1, EXOSC9, ZNF180, JADE2,
MAT2B, CYB5B, PARPBP, POLR1A, POLR3K, SLC25A13, NCAPD2, MVK, PGC, AKT1, NDUFB6, CDC25A, BRCC3, NELFCD, SNRNP25, RUVBL1, ZC3H4, NASP, RRM2, ZNF207, MRM2, TSPAN3, SOCS5, CCNB1, TMX1,
CDC42EP4, SNRPD3, LRIG1, ZBTB24, POLD1, STX10, ABHD14A, GTF3C4, SUV39H1, KIF18B, ACLY, POLA2, SLC61A1, DSN1, DTL, RPUSD2, BEX3, PYDC1, CCNB2, FN3KRP, TMEM177, CENPI, CENPU, SPAG5, PPP2R1A,
SPPL2A, RTF1, NUBP2, LGALS3BP, FANCC, PRR15L, PAQR4, UBE2M, FARSA, DLGAP5, FOXM1, RNASE7, ANKRD10, SLC25A10, PSMC3, PSMD12, NDC80, QRICH1, NUP62, RFC3, NDUFA8, TSEN34, KANSL1, MYO19, DHX57,
MRS2, GPS1, GRWD1, SYNE2, TUBGCP4, FBXO9, PNPLA3, PSMC5, WDR77, BZW2, SCARB1, HACD3, FGFR3, CISD1, SMC4, HNRNPM, PDHB, DAG1, RTL10, TUBA1B, ZNF274, CHRNA5, SNRPC, ATRIP, FAM32A,
AMDHD2, STARD7, CA9, IPO9, HPS6, PXMP4, ANP32A, HSPB1, GTF3C2, DARS2, DNA2, TBC1D10C, CENPX, GINS1, MICA, RFX5, ZNF35, NCAPH, FUS, ERBB2, FAM13B, PAGR1, NEIL3, HSBP1, OAS3,
LAGE3, CCDC47, MSH6, RABIF, SLC25A12, NOL11, CLEC16A, CCNE2, SRSF1, MVP, B4GAT1, GDF2, KIF18A, ZNF629, LMNB1, TATDN2, ASTE1, PSMA2, ALKBH4, GEMIN4, ATP6V1A, CENPA, TMEM9B, THUMPD2, PIK3IP1,
CCNA2, CDCA4, HMGB1, RANBP1, ZNF512B, TUSC2, POLE3, TEDC2, SAE1, SLC25A44, UMPS, EAPP, PIMREG, NDUFAF1, CDKN2AIP, CCDC51, ATP5MF, EMP2, TFAM, EIF4A3, G3BP1, KIF23, ITGAE, E2F8, NR2F6,
PLS1, NFKBIA, WDR73, SOD1, TMEM160, ARL2BP, EIF4G1, POLA1, COQ3, HSD17B7, MICB, CKAP2, OAZ2, PSMC2, COMMD9, CSTF1, MAD2L1BP, RPS6KB2, GEMIN6, MPC2, TRA2B, UNG, SUMO2, PYCR3, HMGN2,
COX7B, RBM8A, DCAF7, MRPL19, RITA1, RBL1, LAPTM4B, XYLT2, GPRC5C, FAT2, CENPN, NLRP2B, CSTF2, MRFAP1L1, FRAT2, SZRD1, DNAJA1, FOXC1, PSME1, CIAPIN1, CYB561D2, PFAS, DDX52, KIF14, CHMP6,
FBXO34, MCAT, LIMD2, FTSJ3, DSCC1, NUP93, AQP3, TSPAN6, CHEK1, SCGB1D1, ABCC4, BLTP2, ZNF45, SPDL1, CASP8AP2, DDB2, PRKAR2B, PWP2, CDK1, TFDP1, ZWINT, KREMEN2, THEM6, ZSCAN5A, TIPIN,
DUT, ZNF200, GDAP1, ARRB1, LPCAT3, FBXO5, NSMCE4A, TOE1, VPS26C, CWF19L1, LYPLA2, KIF22, UNC119, HDAC3, AP2M1, SDF2, CYP4B1, GTF2A2, RBX1, DNTTIP2, DTYMK, BORA, STEAP4, BARD1, ZNF557,
CDC23, LOC102724594, RIOX1, RHOBTB2, CIC, HNRNPAB, PSMD3, FCER1A, HSPA1A, MAP3K6, POLR2D, CCT5, FTO, KIF4A, ORC6, GALNT14, CCDC86, PSRC1, HELZ, CDKN3, CDT1, DPYD, TOMM22, SLC12A9, GNB1L,
ZNF148, ZNF324B, KBTBD4, PBK, TSC22D3, FBXO3, COQ2, SNRPA1, IL27RA, GRAMD1B, MSMB, VBP1, UTP3, KLHDC3, KDM3B, DNAJC15, FIRRM, NEK2, SLC25A1, RPP30, TMCO1, DHX8, JRK, PSMG1, SCGB1A1,
ARHGAP11A, SRSF7, MAD2L1, HSPE1, ASPM, CSNK1G2, APEH, TCTN1, RMI1, TMT1A, TGFBR2, RRS1, KANSL2, TNFAIP2, WASHC5, IRX5, TACC3, SYBU, GTF2E1, HNRNPA2B1, TMEM106C, SIGMAR1, PRMT1, RASSF7, FANCA,
STEAP3, HTD2, RANBP3, TMEM126B, PSMD13, SGSH, TUBA1A, CCT2, PPP5C, TMEM11, ZDHHC13, ZNF219, PRCC, TRAK2, PPT2, RAB20, WNT4, PRPF4, THAP11, PSMC3IP, CLN3, MRPL46, ASB6, KIFC1, MEPCE,
ZNF428, SKIC8, ZSCAN16, UBE2G2, OPA3, SERF1A, ITGB3BP, SLC13A2, MPDU1, IKBKE, HMGB3, CD180, SMARCE1, BAG3, NAGPA, DDX19A, ERH, CYREN, MRPL4, PEG10, SECTM1, CLN6, UNKL, NDRG3, POP5,
HS6ST1, TRAIP, HDAC2, BAG1, ROBO4, HEATR3, EXOSC2, IFIT5, PMPCA, APOBEC3C, ECHDC1, UCHL5, TIMM23, PCMT1, MCM9, GTF3C5, TAF9B, DCAF15, ZNF134, TAF6L, SUPT16H, YJU2, TSPAN4, MKI67, C1R,
ATAD5, CD4, MTRR, RIN3, PEX3, CERT1, GPATCH3, PRMT7, CREB1, ASF1A, IFT25, NCAPD3, PRKD3, PPP6R1, NDNF, ZMYM1, PSMD11, AURKA, TNFSF10, INTS5, HYAL2, RRP1B, SLC44A4, CBX3, TLE5,
DNAJC9, DDX1, PLEKHA4, NDUFS6, SATB1, FANCI, HNRNPD, DOLK, PMF1-BGLAP, VANGL1, MTMR14, ETF1, HSPA14, OSBPL11, UBE2L3, EHMT2, ZBTB16, BORCS6, QPRT, EML4, GALK1, ASB13, TUBA1C, PPM1D, GLO1,
LAS1L, PRUNE1, CDK2, DEPDC1, ARHGAP15, UFD1, RAB8A

Gene set: CRCGN017_MCF10A.TP53.M_24H:A16
galangin 100.0 um perturbation at 24 h in MCF10A.TP53.M (Carcinogenome)
